Organism: Homo sapiens
Source: Harmonizome dataset LINCS L1000 CMAP Chemical Perturbation Consensus Signatures
Set type: small molecule perturbation
Association: gene-small molecule associations by differential expression of gene following small molecule perturbation
Measurement: gene expression by L1000 assay

Increased expression (76):
- TNIP1 (TNFAIP3 interacting protein 1)
- APPBP2 (amyloid beta precursor protein binding protein 2)
- SH2D1A (SH2 domain containing 1A)
- CD8B (CD8 subunit beta)
- QPCT (glutaminyl-peptide cyclotransferase)
- CD3E (CD3 epsilon subunit of T-cell receptor complex)
- USP12P1 (USP12 pseudogene 1)
- CXCL13 (C-X-C motif chemokine ligand 13)
- RBKS (ribokinase)
- GRM6 (glutamate metabotropic receptor 6)
- AFF2 (ALF transcription elongation factor 2)
- BCAS3 (BCAS3 microtubule associated cell migration factor)
- SLC3A1 (solute carrier family 3 member 1)
- MRPS16 (mitochondrial ribosomal protein S16)
- NCKAP1 (NCK associated protein 1)
- P4HA2 (prolyl 4-hydroxylase subunit alpha 2)
- ARSL (arylsulfatase L)
- GYG2 (glycogenin 2)
- MS4A5 (membrane spanning 4-domains A5)
- CD8A (CD8 subunit alpha)
- AKAP1 (A-kinase anchoring protein 1)
- PRG3 (proteoglycan 3, pro eosinophil major basic protein 2)
- PBLD (phenazine biosynthesis like protein domain containing)
- ST18 (ST18 C2H2C-type zinc finger transcription factor)
- PCOLCE2 (procollagen C-endopeptidase enhancer 2)
- DRICH1 (aspartate rich 1)
- MAF (MAF bZIP transcription factor)
- KLRB1 (killer cell lectin like receptor B1)
- DENND2D (DENN domain containing 2D)
- NCK2 (NCK adaptor protein 2)
- UNC5B (unc-5 netrin receptor B)
- PLCL1 (phospholipase C like 1 (inactive))
- BCL2 (BCL2 apoptosis regulator)
- CD3D (CD3 delta subunit of T-cell receptor complex)
- LDLRAD4 (low density lipoprotein receptor class A domain containing 4)
- KCNAB1 (potassium voltage-gated channel subfamily A regulatory beta subunit 1)
- GZMA (granzyme A)
- CEACAM7 (CEA cell adhesion molecule 7)
- SOX5 (SRY-box transcription factor 5)
- GSTM2 (glutathione S-transferase mu 2)
- ZNF835 (zinc finger protein 835)
- ZBTB20 (zinc finger and BTB domain containing 20)
- CCR8 (C-C motif chemokine receptor 8)
- TATDN2 (TatD DNase domain containing 2)
- ST8SIA1 (ST8 alpha-N-acetyl-neuraminide alpha-2,8-sialyltransferase 1)
- NR1H4 (nuclear receptor subfamily 1 group H member 4)
- CBLN1 (cerebellin 1 precursor)
- GZMK (granzyme K)
- TRHR (thyrotropin releasing hormone receptor)
- MT4 (metallothionein 4)
- CYP2C9 (cytochrome P450 family 2 subfamily C member 9)
- COIL (coilin)
- UNC5C (unc-5 netrin receptor C)
- FRZB (frizzled related protein)
- SERPINA1 (serpin family A member 1)
- CLC (Charcot-Leyden crystal galectin)
- HNF1B (HNF1 homeobox B)
- MPC2 (mitochondrial pyruvate carrier 2)
- CDHR2 (cadherin related family member 2)
- SLC19A3 (solute carrier family 19 member 3)
- SSBP2 (single stranded DNA binding protein 2)
- HAPLN1 (hyaluronan and proteoglycan link protein 1)
- WRNIP1 (WRN helicase interacting protein 1)
- TNS1 (tensin 1)
- POU2AF1 (POU class 2 homeobox associating factor 1)
- XYLT1 (xylosyltransferase 1)
- CST7 (cystatin F)
- ZNF250 (zinc finger protein 250)
- ACE2 (angiotensin converting enzyme 2)
- DNAJC9 (DnaJ heat shock protein family (Hsp40) member C9)
- RASGRP1 (RAS guanyl releasing protein 1)
- LCK (LCK proto-oncogene, Src family tyrosine kinase)
- PIGT (phosphatidylinositol glycan anchor biosynthesis class T)
- AMZ2 (archaelysin family metallopeptidase 2)
- RSU1 (Ras suppressor protein 1)
- GYPB (glycophorin B (MNS blood group))

Decreased expression (61):
- PROS1 (protein S)
- NFKB2 (nuclear factor kappa B subunit 2)
- KIT (KIT proto-oncogene, receptor tyrosine kinase)
- GADD45B (growth arrest and DNA damage inducible beta)
- TARBP1 (tRNA guanosine 2 -O-methyltransferase TARBP1)
- LRCH4 (leucine rich repeats and calponin homology domain containing 4)
- GAS1 (growth arrest specific 1)
- PPP3CA (protein phosphatase 3 catalytic subunit alpha)
- AFF1 (ALF transcription elongation factor 1)
- TIMM22 (translocase of inner mitochondrial membrane 22)
- CD300C (CD300c molecule)
- IL15 (interleukin 15)
- TRIM5 (tripartite motif containing 5)
- H2BC11 (H2B clustered histone 11)
- MANBA (mannosidase beta)
- CCN2 (cellular communication network factor 2)
- RPAP3 (RNA polymerase II associated protein 3)
- WASHC4 (WASH complex subunit 4)
- SPEN (spen family transcriptional repressor)
- SCEL (sciellin)
- CDC20 (cell division cycle 20)
- KIF14 (kinesin family member 14)
- EFNA4 (ephrin A4)
- CDKN1C (cyclin dependent kinase inhibitor 1C)
- FES (FES proto-oncogene, tyrosine kinase)
- TXNL1 (thioredoxin like 1)
- TLL2 (tolloid like 2)
- BSPRY (B-box and SPRY domain containing)
- CCL15 (C-C motif chemokine ligand 15)
- HOXB6 (homeobox B6)
- DIRAS3 (DIRAS family GTPase 3)
- APEX1 (apurinic/apyrimidinic endodeoxyribonuclease 1)
- ALDOC (aldolase, fructose-bisphosphate C)
- CTNND1 (catenin delta 1)
- PDGFRL (platelet derived growth factor receptor like)
- THAP9-AS1 (THAP9 antisense RNA 1)
- COG5 (component of oligomeric golgi complex 5)
- TTYH1 (tweety family member 1)
- CHRNB1 (cholinergic receptor nicotinic beta 1 subunit)
- SLC12A8 (solute carrier family 12 member 8)
- DBT (dihydrolipoamide branched chain transacylase E2)
- MYRF (myelin regulatory factor)
- RNASET2 (ribonuclease T2)
- TCP10L3 (t-complex 10 like 3 (pseudogene))
- RPLP1 (ribosomal protein lateral stalk subunit P1)
- IL9 (interleukin 9)
- LRRC42 (leucine rich repeat containing 42)
- CGREF1 (cell growth regulator with EF-hand domain 1)
- GIT2 (GIT ArfGAP 2)
- TNFRSF21 (TNF receptor superfamily member 21)
- ADPRM (ADP-ribose/CDP-alcohol diphosphatase, manganese dependent)
- MAPK1IP1L (mitogen-activated protein kinase 1 interacting protein 1 like)
- SIGLEC6 (sialic acid binding Ig like lectin 6)
- FBN1 (fibrillin 1)
- GPBP1L1 (GC-rich promoter binding protein 1 like 1)
- IL26 (interleukin 26)
- LY86 (lymphocyte antigen 86)
- HOXC6 (homeobox C6)
- NPDC1 (neural proliferation, differentiation and control 1)
- ZNF467 (zinc finger protein 467)
- METTL17 (methyltransferase like 17)

Set: BRD-K14090520
